Organism: Homo sapiens
Source: Enrichr library Table Mining of CRISPR Studies
Set type: hits from tables of published CRISPR screens

Genes (34):
CALB1, GABRA3, ALDH1A1, AUTS2, PYGM, GFRA1, PRKCG, MECP2, ZMAT4, CALR, MYO1B, C1QA, FABP7, ARHGDIG, SLC24A4, ITM2A, HPCAL4, AACS, PDIA4, CACNB3, QDPR, PVALB, SGK1, FKBP5, RNPEP,
PCSK1, DGKG, GRM3, PLAGL1, SUN2, NHERF1, UGP2, HSPH1, EPHX2

Gene list: Rtt overlapping previously hits significant, PMC5655833 (Table1)
Study: PMC5655833
